BRD-K94012289_OSI-027_LNCAP_24_h_3.33_um
Homo sapiens, Harmonizome dataset LINCS L1000 CMAP Signatures of Differentially Expressed Genes for Small Molecules

Set type: small molecule perturbation
Association: gene-small molecule associations by differential expression of gene following small molecule perturbation
Measurement: gene expression by L1000 assay

Increased expression (35):
- 1060P11.3
- ABCC4 (ATP binding cassette subfamily C member 4 (PEL blood group))
- ADIRF (adipogenesis regulatory factor)
- BHLHE41 (basic helix-loop-helix family member e41)
- CADM1 (cell adhesion molecule 1)
- CD9 (CD9 molecule)
- COQ8A (coenzyme Q8A)
- CSGALNACT1 (chondroitin sulfate N-acetylgalactosaminyltransferase 1)
- DUSP4 (dual specificity phosphatase 4)
- EGR3 (early growth response 3)
- GALNT7 (polypeptide N-acetylgalactosaminyltransferase 7)
- H2BC5 (H2B clustered histone 5)
- HERC6 (HECT and RLD domain containing E3 ubiquitin protein ligase family member 6)
- HEY1 (hes related family bHLH transcription factor with YRPW motif 1)
- IMPDH2 (inosine monophosphate dehydrogenase 2)
- KLK2 (kallikrein related peptidase 2)
- LUC7L3 (LUC7 like 3 pre-mRNA splicing factor)
- NPIPB3 (nuclear pore complex interacting protein family member B3)
- OBSL1 (obscurin like cytoskeletal adaptor 1)
- PCMTD2 (protein-L-isoaspartate (D-aspartate) O-methyltransferase domain containing 2)
- PECR (peroxisomal trans-2-enoyl-CoA reductase)
- PLEKHB1 (pleckstrin homology domain containing B1)
- PRSS21 (serine protease 21)
- PTN (pleiotrophin)
- RPL31 (ribosomal protein L31)
- SELENOP (selenoprotein P)
- SEZ6L2 (seizure related 6 homolog like 2)
- SFTPA2 (surfactant protein A2)
- SFTPB (surfactant protein B)
- SLC25A36 (solute carrier family 25 member 36)
- SLC44A4 (solute carrier family 44 member 4)
- SORL1 (sortilin related receptor 1)
- SPATA20 (spermatogenesis associated 20)
- ZMIZ1 (zinc finger MIZ-type containing 1)
- ZNF652 (zinc finger protein 652)

Decreased expression (109):
ABLIM1, ACAT2, AKR1B10, ALDH1A1, ANP32E, APOBEC3B, ASF1B, ASPM, ATAD2, BIRC5, BUB1, CCNA2, CCNB2, CCNE2, CD24, CDC20, CDC25B, CDC45, CDC6, CDCA3, CDCA4, CDCA8, CDK1, CDKN3, CEBPG,
CENPA, CENPF, CENPU, CEP55, CKS1B, CKS2, CYCS, DDIT4, DLGAP5, DTL, EBP, ECT2, EPB41L3, EXO1, EZH2, FABP1, FANCI, FCGBP, FGFR3, FOXM1, FXYD5, GARS1, GINS2, GTSE1, H2AX,
H2AZ1, H4C3, HJURP, HMGB2, HMGCS2, HMMR, IGFBP4, KIF11, KIF14, KIF18B, KIF20A, KIF23, KIF4A, LMNB1, MAD2L1, MCM10, MELK, MKI67, MYBL2, NCAPG, NEK2, NQO1, NUSAP1, PBK, PCK2,
PCLAF, PLK1, PRC1, PSAT1, PTP4A1, PTTG1, RBBP8, RHOBTB3, RRM2, SERPINA1, SERPINA6, SHCBP1, SLC7A11, SMC4, SPAG5, SPC25, SRC, STC2, STMN1, TACC3, TMPO, TOP2A, TPX2, TRIB3, TRIP13,
TUBB2A, TUBG1, TYMS, UBE2C, UBE2S, UGT2B28, YARS1, ZWILCH, ZWINT
